# STL321288

Organism: Homo sapiens
Source: Harmonizome dataset DeepCoverMOA Drug Mechanisms of Action
Set type: drug perturbation
Association: gene-small molecule associations by differential expression of gene following small molecule perturbation
Measurement: protein expression by mass spectrometry

High expression (100):
ABHD2 PREX1 P3H2 PIP SAXO6 IFITM3 RPL36A SYNPO SLC38A2 KMT2C NUDT14 FTL HMGCR SLC25A38 SQLE FICD ZBTB45 CYP24A1 APOB TMBIM6 AGPAT4 VCAN PLEKHA8 MSMO1 KIAA0232
GOLGA4 NOTCH3 FAM219B ZNF566 DEPTOR CKM BBS4 PTP4A2 APOBEC3G LTBP1 ZNF623 PTTG1IP DYNC2LI1 FTH1 ZNF814 CILP2 TPPP PLPP2 AKIRIN2 DPY19L2 ACSL6 MLLT3 PRELID1 HAPLN3 LTBP3
CTSB NUDT7 TRAK1 RBMS1 ADGRG1 TIMM23B VCPKMT ADAT2 KIAA1958 CELSR1 GKAP1 MT1E SLC19A2 CYP4F22 ELOVL6 EMC10 USB1 ABLIM2 MT1X TADA2A IFIT1 SGSM1 IGSF8 TBC1D12 COL6A1
WNT16 HSPA8 TMEM260 RNF19B PLCB4 THSD4 DNM1 LRIG2 ZBED8 SLC30A7 TMEM106C RASA4 TET3 CDC14A ENPP5 PPP1R12B B4GALT5 SAMD4A SEPTIN5 EPB41L1 PDCD4 RABGAP1L TIMM22 SH2D5 MINDY2

Low expression (99):
TSPAN14, RUBCN, TSPAN5, NAP1L1, ZC3HAV1, SMPD1, NRBP2, PLSCR1, HLA-E, ONECUT3, ASAH1, EPHA5, SPEG, ABCA12, COX10, PTK6, SERF2, SLC35F2, BET1L, TRAIP, MED29, TAF1D, NAAA, ZNF567, NIPA2,
LYRM1, SLC16A6, NEU1, ODC1, GID8, PCLAF, SH3YL1, AADAT, DKK1, SDHAF3, IL27RA, UCK1, BRF2, FOXRED2, C8orf76, JPT1, GALNT4, GMCL2, ZNG1A, BCL2L12, ADAMTS14, ITGB1BP1, FUNDC1, PABPC1, PTMA,
E2F8, CAPN15, CALU, PPTC7, PLIN2, ATP6V1F, NME6, MAZ, IFI30, HEXIM2, GET1, SLC43A2, TOB2, SLC3A2, COA5, TTYH2, ANTKMT, FOXJ2, TPM4, HLA-F, HDDC3, ZNF101, COA4, SLC25A21, SLC30A3,
IQCE, YAF2, IFNAR1, FBXL8, MAP3K11, PLAAT3, TOP2A, COL6A3, LIPT1, AEN, TTLL4, SUMO2, ERN1, ERG28, SGO1, TECPR1, BORA, POFUT4, MZT2B, B3GNT3, LMAN2, PLEKHA6, AFG1L, ASB13

Link: https://pubchem.ncbi.nlm.nih.gov/compound/1894361
